# CRCGN008_HEPG2_24H:H10

Organism: Homo sapiens
Source: Harmonizome dataset Carcinogenome Chemical Perturbation Carcinogenicity Signatures
Set type: small molecule perturbation
Association: gene-small molecule perturbation associations by differential expression of gene following small molecule perturbation
Measurement: gene expression by L1000 assay

tiabendazole 5.03 um perturbation at 24 h in HEPG2 (Carcinogenome)

Increased expression (27):
INPP4B UBQLN2 NR1H2 SQOR MAMLD1 PPARG ABHD6 NOSIP CARMIL1 CCDC92 NOTCH1 SATB1 IKBKE GPER1 PLSCR1 SFTPB MAP7 DCUN1D4 SPTAN1 RAB11FIP2 CYCS TXNL4B TBP ZBTB35 GNA15
CDK4 CEMIP

Decreased expression (23):
LDHD HSD17B11 ABL1 PCNA CCNB2 CDC20 IARS2 DHRS7 SLC35F2 OXA1L NRIP1 FABP5 FIS1 CCNB1 LRPAP1 CDC25B JAM3 P3H3 PFKFB3 TSPAN3 CYRIA NVL TM9SF2
